Organism: Homo sapiens
Source: Harmonizome dataset Carcinogenome Chemical Perturbation Carcinogenicity Signatures
Set type: small molecule perturbation
Association: gene-small molecule perturbation associations by differential expression of gene following small molecule perturbation
Measurement: gene expression by L1000 assay

Increased expression (15):
MYLK, GNAI1, TXNRD1, POLD4, DDX42, UGDH, KLHL9, RELB, HMOX1, ABCC5, MLLT11, PACSIN3, IGFBP3, ABCB6, FZD1

Decreased expression (18):
ADI1, HACD3, PCNA, CDC25B, VAT1, OXA1L, HAT1, LYPLA1, CREG1, CLPX, ANKRD10, ERC2, NLRP4, TES, CHD1, CDC20, CD320, ALDH7A1

Gene list: CRCGN017_MCF10A.WT.HP_24H:J02
2-chloro-p-phenylenediamine sulfate 33.27 um perturbation at 24 h in MCF10A.WT.HP (Carcinogenome)
